Set: MCHR2 knockdown 96h HCC515
Species: Homo sapiens
Database: Enrichr library L1000 Kinase and GPCR Perturbations
Set type: genes differentially expressed after knockdown, knockout, mutation or overexpression of the named gene
Resource: https://clue.io/

Up-regulated or higher (300):
ZNF767P, SNTG2, CCDC7, HNRNPA3P1, BTBD7, GREM2, HROB, GPR25, GIPR, KCNK15, H2BC17, CNR1, ST13, FCGR1BP, ZNF197, RAB5B, IL17A, DBP, ZIM2, ALOX12B, RPS6KA2, FBXW12, ATP5F1C, DUT, PAX3,
TLR4, SLC5A4, HIRIP3, RORB, SLC25A13, RNF10, MACROH2A2, MYLK3, HRAS, MEOX2, FAM120C, GSTM4, SETD6, ZNF512B, MPST, CNTN5, SEMA4F, GNL3L, LINC00597, NBR2, GLRA3, PIAS3, CDH9, HAUS2, MTMR7,
CDC34, GZMK, MUSK, MORC1, KRT35, ME1, HSPB7, FSD1, SCG2, GRP, PSMB10, CEP290, H3C11, PPP1R13L, KLK14, LOC647070, TIA1, BCAM, HTR7P1, PAM, TRAF3IP2, CD58, BOK, THOC5, KDM4D,
KLHL18, LLPH, MYL2, GRK1, COL4A3, NSUN5, ATP2A1, BET1, ANKEF1, PPP4R2, GRTP1, SPACA1, POLRMT, CDC73, PCDHB17P, TAB1, CEP104, ZSCAN2, OR2J2, TBX4, DGKD, RUNX1, GON4L, ST8SIA3, PVT1,
GGA3, CBLB, EML1, OTOR, DRAM1, VOPP1, COL3A1, MYH7, MAGOH2P, ZNF804A, PCYT2, TRPC3, CLOCK, C2orf68, CAV3, IGF2-AS, BMP5, FSHR, NTRK3, GREB1L, MTMR10, FCGR1A, OR2F2, NFYC, METTL25B,
ZNF157, WARS1, P2RX3, BTF3P11, COX7A2L, SLC6A2, FAM50B, ALOXE3, GHRHR, SLC25A42, KLF12, OPRM1, TRPM3, PPM1H, PRKG2, GAN, SPTB, NSUN5P2, MYO7A, ZC3H11A, CLN6, PSORS1C2, PCDHGA3, KRT5, MYO15A,
PNN, GTPBP10, LHX1, DVL2, GLP2R, CLUL1, PPP1R10, PLA2G2E, CARD8, RAB35, DKFZP434C153, ZFP36L1, SLC35F5, AGXT, SVEP1, TH, PIGO, NLGN4X, MAGEB3, TCHH, BDKRB1, EXOC2, F10, SARS2, GH2,
HCRTR1, H4C7, SLC27A3, BPY2, ZNF675, TIMM50, SLC16A10, HCG4, SEMA4G, GYPE, CAVIN2, HS3ST1, GUCY2C, TEF, ATP1B4, NTNG1, COL4A6, AKIRIN2-AS1, AVEN, WWP2, GNGT1, ACACA, WDTC1, ADGB, JCHAIN,
GTSE1, BCL2L2, SF3B1, CFAP74, RNF5, RXRB, ITK, SP4, SHMT2, SPIDR, AIF1, PSG3, CCN4, OR7C1, CDKL5, HCRT, PHLPP1, SDHA, PLGRKT, NHERF2, CADPS, PKD2L2, LOC100287590, B3GALT2, TRAF1,
UTP14A, PGAM2, KIAA1654, ST6GALNAC2, MSH4, ROPN1B, LDLR, SYCE1L, USP49, NEU2, NPPC, MOSPD3, TADA3, GPRASP1, DNPEP, XAB2, FAM106A, CILK1, ADIPOR2, MAGEB4, FGF21, LOC100505960, MCF2, AKAP4, LOC399491,
MYH7B, FJX1, TAF1D, CCDC28B, ACSBG1, PURG, HAUS6, BMP2, PDHA1, HSPA12A, PRR4, IL36R, LMO4, DNAJC3, PSMA7, DLAT, TMEM40, GPR39, CDH2, PCNX2, SIL1, COX17, PPIAL4A, GPR50, NRTN,
ABCB11, ADAM5, BIRC5, RPA4, OR7A17, LOC257152, HIF3A, SOX1, ZNF500, ITGA9, CABIN1, KCNJ9, ATXN2, CACNA2D3, KIF24, BLZF1, FAM90A1, HMG20B, RERE, APEX1, VPS9D1, ITIH3, CNOT6, MEP1B, LOC100130741

Down-regulated or lower (300):
ABHD6, ACAD10, ACADS, ACBD4, ACOX3, ADAM20, ADAM22, ADARB1, ADH6, ADK, AGPAT3, AGRN, AMH, ANGPT4, ANXA2P2, AP3D1, APOC3, APPBP2, ARCN1, ARHGEF1, ARHGEF15, ARL4D, ART1, ASMT, ASPN,
ATG14, ATP5PB, ATP5PO, ATP6V0B, ATP6V1H, ATP8B1, BCAS2, BCLAF1, BMP6, BPTF, C10orf88, C1orf21, CACNA1I, CAPRIN1, CCDC69, CCDC87, CCNT1, CD180, CD3D, CD59, CD68, CDK12, CDK3, CDX1, CEACAM5,
CFAP410, CFAP69, CIDEA, COLQ, COPS4, COX10, CP, CPN1, CROCCP2, CS, CSE1L, CSF1R, CSTF2T, CTNNA1, CYP20A1, DCTN5, DENND4C, DLC1, DLEC1, DMXL2, DNAI4, DNAJC16, DNAJC17, DNMT1, DOLK,
DPF1, DUX1, E2F4, EEF1AKMT2, EIF2S2, EOLA1, EVI5, F2RL3, FAM153A, FAM182B, FAM20B, FANCC, FASTK, FBXO38, FNBP4, G6PC2, GALR3, GATA4, GATB, GBX1, GDF11, GDF2, GDI2, GLP1R, GNB5,
GORASP1, GPM6B, GPR173, GRIN2C, GTPBP4, H2BC15, HCFC1, HIF1A, HMGXB3, HPRT1, HRC, HSD17B3, HSD17B4, HSPH1, HUWE1, HYDIN, IER3IP1, IFT122, IGSF3, IL22, IMPG2, INCENP, INTS12, IRGQ, IRS4,
JMJD1C, JRKL, KCNJ14, KIAA0319L, KIAA0894, KIAA0930, KPNA5, LAD1, LAMA5, LAMC1, LCMT1, LINC01565, LOC155060, LOC79015, LOC79999, LOXL3, LRP1, LRP4, LRRFIP2, LYL1, MADD, MAP3K12, MAP3K19, MELK, MICU1,
MOCS3, MPP2, MPRIP, MTA1, MTCH2, MTMR1, MXD3, MYBPC1, N4BP2L2, NAALAD2, NDUFB3, NEURL1, NFKBIB, NFX1, NID2, NME3, NNMT, NOL6, NOS1, NPFFR1, NT5E, NUDT13, OAZ3, OPRL1, OR1F1,
OVGP1, OXR1, PABPN1, PALB2, PCDHB1, PDCD1, PDE6D, PDE8A, PFDN6, PFKFB1, PKD1, PLK3, PLPP3, PML, POLD1, POLDIP2, PPARG, PPCS, PPFIA2, PPP1R11, PPP1R3C, PPP3R1, PPP4R3B, PRAMEF10, PRLH,
PROSER1, PRPF18, PRPF4, PTGER1, PTGES2, PTPRT, PUM3, RAB27A, RANBP2, RAPGEF1, RBP3, RCC1, RECK, REXO4, RFX2, RHEB, RHO, RIOK2, RPL10, RPL18, RPL37, RPL41, RPLP1, RPP30, RPS15A,
RPS17, RPS27, RPS6KA4, SAE1, SAR1B, SBNO2, SELENOF, SEMA6C, SEMA7A, SGK2, SH2D3C, SH3BP1, SHROOM2, SIK3, SIRAL2, SLC25A32, SLC35F6, SLC38A1, SLC6A6, SLC6A7, SLIT1, SNRNP25, SNX19, SNX29, SOCS5,
SP140L, SPAG1, SRPRB, SRRM1, SSX5, STAG1, STEAP3, STX18, SULT1E1, SUN1, TAAR5, TBC1D16, TBL2, TCP10L3, TDP2, THAP12, THTPA, TIMM8A, TMEM51, TMEM74B, TOB2, TOP1, TOP3B, TRPV5, TSN,
TSPAN3, TXNDC15, UIMC1, ULBP2, UPF3A, VASP, VSIG10, WDR55, WDR74, WWP1, YBX1, YIF1B, ZBED5, ZC3H3, ZC4H2, ZCCHC10, ZDHHC17, ZKSCAN3, ZNF268, ZNF419, ZNF592, ZNF611, ZNF839, ZP2, ZSCAN5A
